dropropizine
Homo sapiens, DSigDB

Evidence: expression signature from Connectivity Map microarrays

Down in PC3 cells (4):
- COPA (coat protein complex I subunit alpha)
- ERLIN1 (ER lipid raft associated 1)
- SLC16A3 (solute carrier family 16 member 3)
- TAF9B (TATA-box binding protein associated factor 9b)

Up in PC3 cells (7):
- LOC100653061
- GUSBP3 (GUSB pseudogene 3)
- ZNF721 (zinc finger protein 721)
- LRRC37A3 (leucine rich repeat containing 37 member A3)
- SIM2 (SIM bHLH transcription factor 2)
- GUSBP9 (GUSB pseudogene 9)
- LOC100272216
